cotinine-1511
Homo sapiens, Harmonizome dataset CMAP Signatures of Differentially Expressed Genes for Small Molecules

Set type: small molecule perturbation
Association: gene-small molecule associations by differential expression of gene following small molecule perturbation
Measurement: gene expression by microarray

Increased expression (99):
A1CF, ADAMTS13, ADAP2, ADPRM, ALDOB, ARHGAP26, ARHGEF17, ASIC4, C11orf21, CACNA1H, CALB1, CD79B, CDC42BPA, CEP152, CHD5, CR1, CTBS, CYP2C9, DIO2, DMRT1, DNAJB12, ELOVL5, EPHB2, ERAP1, EXO5,
EXOC6B, FAM120C, FAM76A, FLJ11710, GSTP1, HOXC8, HRK, IPO9, ITSN1, KDM5A, KLF6, KLHL22, LENEP, LOXL2, LRRC8B, LRRFIP1, LTBP1, LYPD1, MARS1, MFAP3L, MMP15, MPPE1, MRTFA, MTCL2, MTCP1,
NIPAL2, NOL10, NOX1, NPAT, NR4A1, NUP54, PAK6, PCNX1, PCNX2, PCSK6, PDK1, PHC1, POLR1F, PRY, PSG3, RAB11FIP3, RAB40C, RAD52, RBPMS, RCHY1, REM1, RGS14, RNF122, SCARB2, SENP6,
SH3BP2, SLC12A5, SOCS6, SORCS3, SOS2, STAB2, STS, SUPT6H, SURF1, TACC1, TFAP4, TLR2, TNFRSF10C, TNFRSF25, TRD, TRIM36, TUBA3C, USB1, USP34, VAC14, VN1R1, ZER1, ZNF573, ZNF79

Decreased expression (98):
SETD1B, BPGM, ULBP2, EIF5A2, ANKRD13C-DT, RNASEL, ODAD2, MYO1E, KLF7, VAX2, CCDC121, ARC, SHARPIN, RFNG, MCOLN1, CFD, KLF3, WNT10B, RAB30, CDK3, GABRB2, MMP2, VASH1, BCL2L2, RIN2,
ZNF428, NR1H3, DUSP8, ADM, ASH1L, PTPRU, PROCR, RAB33B, STAG3L4, TAF13, RAB8B, ANKRD2, GRTP1, THBS3, POLH, ZNF552, C8ORF60, MAP3K2, PARD6A, SCN1B, NES, MUL1, VEGFC, SLC8B1, LINC00339,
HERC5, LRP6, NOCT, NDE1, GMPR, NPFFR1, PRICKLE3, KCTD20, OR12D2, TIPRL, DOC2A, SLC25A40, LIN7B, CNGB3, MFSD11, DDX6, VPS11, PIGZ, XAB2, INCENP, SCML2, ITGA10, DDX54, BATF, CCP110,
PACS1, FKBP5, DEAF1, BCL11B, PLD2, SPINK5, THAP7, B3GALT4, HEY2, SETD1A, H2AC13, FBXL15, CORO7, SAMHD1, IRF2BP1, PGPEP1, LGALS4, MCOLN3, NT5DC3, THNSL2, PERP, SMARCD3, PDPR
